Organism: Homo sapiens
Source: CM4AI KOLF21J CRISPRi Gene Perturbation Atlas, Harmonizome

Up-regulated genes (298):
TTLL10, PDCD1LG2, HAPLN1, IGFBPL1, PRDM12, DIP2B, PRDM13, RSPO3, SLC26A4, DNAH8, RGCC, RNASE13, CCDC13, ZZZ3, HRH4, NEUROD2, MTNR1B, CYP2R1, DLEC1, ADTRP, TMEM245, GALR2, NAA11, NMB, ADAM18,
CARD9, NLRP6, LRRC72, PAPOLB, CCL27, HHLA2, IL5, AUNIP, ABCG4, PLA2G12B, PLCL2, ETFBKMT, PLEK2, ADA2, EVPL, KLK6, YTHDF2, AMN, RASAL3, PKHD1L1, DCDC2, SLC26A9, CC2D2B, BTNL9, LMX1B,
LRRD1, ZNF706, GPR4, SHPK, UCP3, MRPL46, HIC1, STAR, SLC23A1, HERC4, ECE2, LBHD2, FGF18, NME8, NUDT4, TLR8, LYL1, PSD2, TMPRSS6, FAM209A, PRG4, POTEI, PDE6C, CD83, KYNU,
RAB44, SH3TC2, ASAH2, NKX3-1, TDRD3, CYP8B1, CAPN3, C9orf57, YIPF7, ARHGAP11B, SLC6A19, SOST, C11orf16, CIMIP4, GPR83, DAO, GRAP2, ALOX5AP, MIPEP, H3C14, BTN1A1, SERF1A, STK25, SYN3, MAN2B2,
TSEN34, CIMAP2, UBOX5, ZNF571, RP1, REP15, ARG1, DNAJC6, DRD4, ZNF462, AP1S1, C2CD4B, AMER2, OTOP2, CCDC9B, SLC35D3, GBA3, IZUMO1, SFRP4, SMPD3, CLEC5A, OXER1, UBE2U, LYST, SAMD5,
C1orf141, ANO3, CRB1, LEP, QRICH1, PCDHA1, HEATR9, C2CD4A, FGD4, HDAC9, KCTD16, LRRC3, NABP2, SALL3, MTTP, GH2, SPOCK2, ZFP91, IRF4, RET, GPR52, R3HDML, ENPP6, DUSP8, PLIN4,
ALOXE3, SUN3, KBTBD7, IRF8, EFCAB3, SFXN3, FGF10, GJA9, POLR2J3, UBR5, MAPK7, EMILIN1, CXCL14, IDI2, TRMT61B, MAB21L1, BRICD5, CST7, WSCD1, MYOCOS, OSGIN1, ZNF419, DLX4, SLCO4A1, C7orf57,
TAFA1, SLC25A25, OR3A1, FMNL2, DGAT2L6, KCNAB1, SPRED1, PKHD1, NCAPG, ZNF705D, IRX1, DLX2, SH3BP4, UTS2B, RFPL1, OTOF, PIWIL3, TBX22, LOC112694756, SPATA22, ZNF784, KCNA7, MYH7, SPDYE12, PLCXD3,
LKAAEAR1, PLAT, LVRN, EXTL2, HHIPL2, NMUR2, FMO1, TNFRSF19, FOLR1, S100Z, KCNG2, SMCP, GRIA3, C11orf87, ARMCX5-GPRASP2, DLGAP1, PDE7B, DAND5, DMBX1, TMEM235, TCEA3, LIX1, TPST2, PLEKHD1, RNF222,
TSPAN32, P2RX2, THRA, DOK7, PHOX2A, OVCH1, FOXD1, PRICKLE4, AMDHD1, SSTR1, BTBD19, SIRPG, DPP9, GALP, MEP1B, KLF4, DUOXA1, PGAM2, RFPL3, PEX1, PLPP1, HAPSTR2, RNF213, CHRNA10, LCA5L,
CRYBA1, MZB1, PTK6, ZC3H11C, TRMU, ZNF723, KCNRG, HRG, FDX2, HADH, P2RY8, MTMR10, TFEC, DDX41, PCMTD2, CARD18, GIMAP4, WFDC9, FAM186A, ACOX3, SPACA6, SLC9A2, BAHCC1, ATXN7L1, STARD6,
IDO2, TMIGD3, ANGEL2, TG, TMEM45B, TMEM31, USP8, DCT, ANXA9, FAM3D, DNAJC22, TMEM176A, KCNA2, MBD5, DDX43, PRRC2B, FSTL4, NIM1K, CFAP299, PRR35, FGD2, MS4A5, CTAGE9

Silenced gene: NCBP2AS2
